Experiment: IRX6 SIRNA MCF7 HUMAN GSE79586 RNASEQ UP
Species: Homo sapiens
Database: ChEA3 benchmark signatures
Content: genes that go up after a single transcription factor is knocked out, knocked down or overexpressed (GEO study)

Genes (411):
KITLG SUPT6H RAD23B TMSB4X ACSL3 PRELID3B PML S100A10 RPS6KB1 ATP9A SYPL1 HMGCR MAPK6 HNRNPU MVP OASL PDIA6 OAS2 HYOU1 EIF2S2 KPNA4 TRIM26 DYNLL2 EZR MYO1B
STAT1 AGRN RAB14 H4C15 PSMA4 MX2 TM9SF2 SETX ATP2A2 UBB DDX60L EIF4G2 MT-ND3 ERAP1 PTGES3 PURB PSMA3 CCT5 BASP1 HSPA5 TACC2 GREB1 SMARCA5 NMI G6PD
HLA-C UBC NRCAM RNF114 AGR2 RTN4 HSP90AB1 DDX60 GPRC5A RCC2 APOL2 TLK2 TOP1 KPNA2 PARP14 IRF9 BCL2 TRIM56 WASHC4 H1-0 ARF4 SPTSSB KYNU H4C9 GRINA
PSMA6 BCLAF1 SLC26A2 CSRP1 IFIT1 SLC39A6 GPD2 PARP6 CLTC HERC6 TMED7 HNRNPC PDIA3 SERINC1 XBP1P1 OGFR PSMD12 CALM2 KCTD3 TFF1 FN1 BZW2 NUFIP2 SMG1 CDV3
HM13 NPPC TRIM25 CASP7 H2AC6 SP100 UNC93B1 TDRD7 SERP1 PAK2 YWHAB PARP10 NRP1 ECE1 DNAJA1 SON ISG15 ATXN7L3B PCGF5 IRF7 IFIT3 CMPK2 TXNIP SEMA3C IFITM3
MORF4L2 HMGN2 RBCK1 RIGI LARP1 SYNCRIP HSPA9 H2AC18 OAS3 H2BC5 EFR3A HLA-B ISG20 BST2 PPP1R15B BMPR2 PSME2 IFIT2 FMR1 HSPH1 PLAAT4 THBS1 MYL12A MORF4L1 PITPNB
SMG5 SQLE SYTL2 HSPB8 H2BC21 LRATD2 HSPD1 ABCA12 HSP90AA1 HSPA8 MT-CYB EIF4A1 FKBP4 MT-ND4L EIF6 TRANK1 PRDX1 DHX9 AARS1 CMTR1 ACTB KTN1 MT-ND4 CACNG4 TSC22D1
RNASE12 TMED10 IDI1 IFIH1 GDI2 PTPRK CHMP5 EPCAM SLC7A5 MT-ATP6 MT-ND1 SNX6 SCARB2 MT-ND5 OPTN PSEN1 YWHAG SEC61A1 STIP1 TPD52 CALCOCO2 NAPSA HMGCS1 NMD3 HSPB1
IFI44 TAPBP HNRNPAB MTHFD2 SIDT1 S100A11 PAPSS2 ST8SIA4 ITGA3 KRT18 UBE2L6 PSMB9 LY6E EPRS1 XPO1 IFI30 PPP2CA PLEKHA4 CSDE1 IFIT5 XRCC5 SPTSSA APBB2 USP18 IRF1
NOMO3 PARP12 NUCLEOLIN TRIM21 GNA13 SPATS2L VMP1 ADNP YWHAZ AAGAB BCAP31 POLR1G FUT8 YTHDF3 PNPT1 MGST1 TRAM1 CA12 IFI44L IFI27 DDX24 ELOF1 H2BC12 CD164 ELP2
CAPRIN1 TXNRD1 HELZ2 SET INSIG1 H3-3B SEC23B ATP5F1E KPNB1 REEP5 IFI6 NRAS ASNS BATF2 FYTTD1 PPA1 PSMD6 MYH7B NEU1 IFITM2 MT-ND2 UBR4 TM9SF3 CCT8 RNF213
ARF3 CD24 APPBP2 FTH1 JADE2 EIF4A2 LAMP3 HSPA4 MT-CO2 HMGN1 CCDC47 ATIC STOM EIF1 SQSTM1 PLK2 PIK3R1 STAU1 SSR1 SLC3A2 XPOT RAD21 RAB10 DYNC1H1 HERC5
SERPINA3 SCGB1D1 SETD5 STT3B MESD HNRNPK RPN2 HLA-E PLSCR1 CTNNB1 ITM2B SAMHD1 STAT2 SUB1 SKP1 P4HB RRBP1 OAS1 NFE2L1 MED13L LGALS3BP GNAS XAF1 GSPT1 PPM1D
NOL11 TRIP12 PSMC2 PSMA5 IFI35 NCOA4 FZR1 ZNFX1 TENT5A CCT6A PSME1 NSD1 SUMO2 NOMO1 SIPA1L1 NAMPT ARPC5 MCL1 PIK3R3 SLC44A1 SP110 SLC6A14 TBC1D9 MED13 HSPE1
DTX3L SCCPDH CHD4 NBPF14 HLA-A TMOD3 SAMD9 NCOA3 RPN1 WWP1 SAP18 LAMP2 MOV10 HEATR6 GBP3 NQO1 KARS1 CSE1L PPIB UBE2D3 LAP3 DSP CTSD RAP2C SMG7
ATP6AP1 GARS1 IFITM1 ABCD1 BCAS2 PTP4A1 BRD2 XPO5 ANKFY1 ARF6 MYD88 CD47 WARS1 NCKAP1 SHISA5 B2M ZC3HAV1 CCZ1 PARP9 AHSA1 CANX TRIM14 ELOVL5 PDIA4 UBQLN1
APOL1 SUCO CALR HSP90B1 PARD6B TMSB10 ADAR MYL12B TARS1 CLU DERL1
